Set: CPC013 HT29 6H-s1367-10.0
Species: Homo sapiens
Database: Enrichr library LINCS L1000 Chem Pert
Set type: genes differentially expressed after treatment with a drug or compound
Resource: https://clue.io/

Up-regulated or higher (22):
- PTMA (prothymosin alpha)
- BOP1 (BOP1 ribosomal biogenesis factor)
- TP53BP1 (tumor protein p53 binding protein 1)
- CAPNS1 (calpain small subunit 1)
- IDUA (alpha-L-iduronidase)
- PHGDH (phosphoglycerate dehydrogenase)
- TCF12 (transcription factor 12)
- ARHGAP32 (Rho GTPase activating protein 32)
- ASGR1 (asialoglycoprotein receptor 1)
- EIF5A (eukaryotic translation initiation factor 5A)
- ZNF83 (zinc finger protein 83)
- TGM3 (transglutaminase 3)
- ATRAID (all-trans retinoic acid induced differentiation factor)
- ZNF821 (zinc finger protein 821)
- APRT (adenine phosphoribosyltransferase)
- NFKBIA (NFKB inhibitor alpha)
- TBC1D9B (TBC1 domain family member 9B)
- ITGB5 (integrin subunit beta 5)
- CLEC7A (C-type lectin domain containing 7A)
- REX1BD (required for excision 1-B domain containing)
- TUBB6 (tubulin beta 6 class V)
- ASCC1 (activating signal cointegrator 1 complex subunit 1)

Down-regulated or lower (9):
COMT, CYP2R1, KIF14, CTTN, AFF1, IGFALS, CUL9, IGF2R, ATP5PO
